# Sitaxsentan

Organism: Homo sapiens
Source: Harmonizome dataset DeepCoverMOA Drug Mechanisms of Action
Set type: drug perturbation
Association: gene-small molecule associations by differential expression of gene following small molecule perturbation
Measurement: protein expression by mass spectrometry

High expression (98):
CCDC112, GREB1, ZFPM1, METTL22, RGN, E2F8, PRKCH, UBE3D, EPHA1, UBE2D3, DTWD2, CYBA, BOD1, BTBD10, LYST, KIAA1210, GRK5, DES, SCNN1A, EHF, NIPA2, PCSK5, DOCK11, SVIP, FAM241B,
ZNF296, SMPD1, CREG1, SEPTIN7, ANTKMT, ABTB1, SOX4, UBR3, FBXL6, ZCCHC10, CCNYL1, PRRX2, ZNRF2, ATF7, COPZ1, ABCA13, MPND, SSU72, OSCP1, DNAAF2, FCF1, ASNSD1, TADA2A, CTIF, MRM1,
AKT1S1, CEP63, RCHY1, FBXW7, ABHD18, WASF3, SEZ6L2, POLR3H, MKX, RABGGTB, CCDC57, LMTK2, NAV2, ID1, SYAP1, GINS4, IFT70B, PCLO, UBE2C, C8orf33, BBS9, UBE2R2, ZNF227, FGFBP1, CDC34,
RPL36A, ZNF282, ZNF670, PRODH, DZIP3, LAMA1, PES1, COMMD3, UBE2A, H1-2, MINDY4, DEAF1, FLCN, ZNF275, NCKAP5L, ARHGEF39, POP4, H1-6, NOP10, GID8, ZC3H8, ARHGAP28, DESI1

Low expression (100):
POF1B PIP SRD5A3 CNTRL CD63 NPTXR UBE2G2 MLLT6 CEP112 ADCY6 GRID1 INPP5E COL5A1 C9orf40 TMEM39A MEX3C ECM1 NR4A1 SUPT3H C1QTNF3 LRP10 TNFSF9 ADCK1 ABHD3 PFKFB2
FHIT ZNF76 SLC71A2 DBNL SERINC1 PHLDB3 COL13A1 AP1S2 ZNF776 TRIM29 RAB26 SLC16A6 NR1D2 NHLRC3 PLEKHG1 ANKEF1 KCNK5 SIRAL1 ZBED8 IL13RA1 BAHCC1 LTBP1 LMLN ZNF33A NCOA4
CR2 PPP1R15A SLC61A1 RALGPS2 BTBD3 PML ACTBL2 STK16 PTTG1IP TMEM179B WWC2 SNRPC CDKN1B KMT5C MARCHF7 FOSL1 FBXW2 TAF10 RAB28 F2R USP31 TUBAL3 ADSS1 RILPL2 LPCAT3
KCTD18 WIPI1 HAL TMEM129 MCRIP2 MFGE8 TMEM135 TIMP1 DRC4 TATDN2 FHIP1A MYH15 ENC1 ATP9B ITPRIPL1 SAP30L ARHGEF4 CEP295 SLC25A40 SLC23A2 SLC4A3 PSAP BAIAP3 CDS1 ARAP2

Link: https://pubchem.ncbi.nlm.nih.gov/compound/216235
